Organism: Homo sapiens
Source: Enrichr library Sciplex Drug Perturbation Signatures 2025
Set type: genes differentially expressed after treatment with a drug or compound
Resource: https://jaspar.elixir.no/

Up-regulated or higher (498):
MAPKAPK2 PKN2 UBTF KPNA3 GNA14 MIDEAS NUAK1 YTHDF1 UBA52 PRDX5 MYOF PTPRE SETD7 SULT2B1 PPM1B DRC4 PTPN4 LMX1B DOP1B ATXN10 RRP12 NEDD9 FOSL1 CLIP1 ADCY5
KRT80 THSD4 MAST4 EXOC6B TPI1 EHMT1 HSDL2 ATP2B4 RPS27 CA4 PROSER2 KMT2C TRRAP SLC7A5 SPPL2A GTF2F2 TIGAR TPM1 TSPAN15 CUX1 ATP5F1B MTMR14 MARCHF6 KRT8 RPL39
STK38L RHEB PCED1B TYK2 CCNB1 ATP13A3 ADNP VAV2 FNBP1 CHUK GART THADA LARP4 GDF15 MARK3 PTPRA SRPK2 H2BC5 MACO1 MYL6 STK40 PIAS1 TLK2 RSU1 CTNNA1
FUT8 EPS8L2 KRT19 POLG2 TMEM178B VCL PDZRN3 TMSB10 DMWD MBNL1 SLCO3A1 CPA6 ACTR6 PHC3 PI4KB EEF1A2 PSD4 ERRFI1 YIPF5 VMP1 CASC3 FNDC3B CLTA POLR2B DENND4C
ASCC3 PAWR UBE2D2 SUPT6H DPEP2 DPP8 DCAF4 WWC1 HSPB1 UBE2G1 C5AR2 EEIG1 GLRA3 ETFA LTBP1 TMEM131L RSL24D1 SLMAP SERINC5 PHB1 CLDN4 RPL31 BMPR2 TAF15 ENO1
TET3 DSCAM TRAPPC10 KDM5B FAM193B PTPN13 CSRP1 CBR4 TSC22D2 ARHGAP12 MLXIP BAG3 LIN52 KIF1B MYO1D AGAP3 SEC11A AP4E1 TBCK RHOBTB3 CNNM2 GATAD2B MAVS RAB20 SLC30A6
SUPT4H1 TOM1L2 GATAD2A GSK3B GPRC5A RAB3GAP1 GREB1 RPL30 SAMD4A KRT18 TOB2 TRIM56 HSF1 PNPLA8 HDGFL3 STC2 SVIL MXD1 CAPNS1 EZR LOC112694756 CRNKL1 XIAP AP3D1 BCAR3
UHMK1 TAC4 SYNPO2 KAT6B SLC20A2 METTL16 EMC3 RPL35 AP1S3 ARIH1 PLXNA4 DSTN TRIM37 LATS2 UBR4 ITPA PAPSS2 NRBP1 LSR APP PRPF3 CMYA5 ADCY9 ENSA CCDC83
RABL6 STX8 UBR2 NEBL RPS11 ZHX2 EML4 SNX29 PAK4 ATP9B PPP2R2D PTPN2 NUMB CAPN1 CSK ZDHHC7 TRAPPC12 ACTG1 RNF114 PTPN1 ATP2A2 RALGPS2 HNRNPF UBE2D3 STAT3
SPATS2L DOCK1 RABGAP1 RPL38 DDX42 ZMYND8 CDK13 NPEPPS DYNC1LI2 ARFGEF1 LARGE1 STARD13 RINT1 GALNS UBXN4 OSBPL10 USP14 TMTC2 MORF4L2 BICD2 POTEF ARFGEF2 ARHGEF3 PHAX ABCC1
SSH2 P4HB ENOX2 PTPRK GYS1 SDHA TAF7 PLCB1 RPL28 ACTN4 SUSD6 SENP6 RNF19A KDM7A WIPI1 EPB41L5 FXYD3 SLC2A1 TCF12 DAAM1 GNB1 MBTD1 MARCHF7 SLC35D1 LSG1
ARMCX5-GPRASP2 PDCD4 USP48 RUNX1 IPO7 ECI1 TMOD3 BCAS3 MYO1B HERC4 MTOR BTN3A3 PODXL RNF149 ATXN2 SLC11A2 MAST2 PTBP2 LRRFIP1 ZC3H7B MGLL H2AC6 MLPH RPL37 AKAP10
APPBP2 ABI2 SETD2 APRT EMB PDXDC1 NPTN CHLSN ISG15 STX12 SKIL CUTA ZFP64 COBL DIP2A PGCKA1 FAM117B UGCG WAC SPTBN1 RC3H1 CDPF1 PPM1D ADPGK SLC23A1
PBX1 RPS16 WDR26 RNF121 FAF2 PITPNA CHCHD2 ARHGAP26 CAPN8 RANGAP1 GSE1 WWP1 TLK1 RPS14 GAN TRIM33 SARS2 LRP5 SULF2 TYW1B ATXN1 ELOF1 PAIP2 RALGAPB ECE1
GCN1 ACER2 SLC37A1 SERF2 PSMA5 FAM168B STAT2 ACSS3 IFI27 JAK1 MSI2 PACS1 GPC6 YWHAZ PPL HERC1 SMYD3 PARP9 RAB10 CABIN1 ZCCHC7 UGDH MDM2 SF3B2 GSTK1
KANSL1 MYL12B SYTL2 RPS27L MYL12A SMC5 SLTM HIF1A NBEA AGAP1 TPM4 GPATCH2 PDXK TPD52 PPM1G ARID1B UBE2B COBLL1 STAT1 SMAD3 KNOP1 YIPF4 MPRIP KMT5B MACC1
IPO4 SFXN5 FLNA FOXO3 DTNA MED27 COG5 BABAM2 BCL2L1 ENTREP1 CPPED1 EZH2 BAG1 PPP4R3A ROBO1 FGF13 NIPBL TMEM165 TTC1 NDUFB10 AK1 UBE2H DDX50 TJP1 SPTAN1
EIF4G2 CADM1 MICALL2 DNM2 RRN3 MRRF UCP2 RNASE12 ZMYM2 CCNT1 ANXA4 NFAT5 ESCO1 TNRC18 YY1 RPL32 USP8 CALCR ABHD18 SLC25A25 LOC102724023 TTC3 RAB40C REEP5 UBL4A
ACAP2 DOCK5 CTBP2 EPHA4 LGALS3 NAV1 PSME4 DCLK1 NHLRC1 PICALM CTNND2 NCOA3 TGFB2 LARP4B ERBB2 WDR25 NCOA4 MED13 SERPINA3 ABHD2 FOXK1 COPA NT5C2 RAB11FIP1 SIPA1L3
PAFAH1B1 RHOC ZXDC ZNF107 CCDC170 TBCE TPD52L2 SCCPDH RAP1B RPLP2 USP15 RAB2A SLC12A2 MYH9 MYH14 CCND1 SRP14 JUP ATF5 UBE2E1 EFCAB14 SEPTIN9 IFI6

Down-regulated or lower (499):
DRC8, FKBP4, NCOA2, RNGTT, BLM, PPP3CA, EXOC4, GAPDH, PGR, PHTF2, PHF3, PPP6R3, DCPH1, AGPAT2, PLXDC2, GMDS, TTF2, PTRH2, DENR, NPNT, FTO, AGR2, RSRC2, PSMB4, RASSF8,
UBE2Z, HIP1, TXNIP, PCDH7, REPS1, SNW1, TOPBP1, PHACTR2, SIL1, NOLC1, TUBD1, NFATC2IP, EVL, MAP3K20, FIGN, PRKDC, HSP90AA1, DCAF7, RPL14, WWOX, PDZD8, CNKSR3, ATRX, TTC8, AP4B1,
NCKAP5, SNX14, TRIP12, ERH, AGO2, KDM2A, AKAP13, MPP2, MLEC, KIAA1958, SEMA3C, ZNF654, DHTKD1, EDEM3, GLRX3, ITGAV, CENPN, ADIPOR2, EPHB4, PBLD, ASPM, HDLBP, SEC63, RCC2, TFRC,
SPOP, CFDP1, RAB11FIP3, GNGT1, SPNS1, ZNF236, USP7, TFF1, EAPP, BPTF, NOL8, CCAR1, LIMS1, ZNF638, SCD, PATJ, VSIG10, UBA6, IQGAP1, BSG, HNRNPA2B1, RPS24, ARL6IP1, PRRC2C, LCORL,
SON, CKAP4, MBD5, PBX3, MTHFD1, TOP6BL, SDK1, FANCC, DENND1B, NBEAL1, SH3D19, MPZL1, KNL1, SPIDR, TTLL10, PSPC1, EP400, MYO6, COPS9, KLHL22, NRCAM, CELSR2, MMS22L, RPL18A, MACROD2,
ATP5F1E, PNISR, PCM1, VPS13A, DPY19L4, HEATR5B, COL4A5, UVRAG, PRKD2, ITPRID2, BRWD1, TXNDC16, SPATA7, NUCKS1, MZT2B, NCAM2, FREM2, RPL4, TUBB, PTMS, TRPS1, XPO4, DYNC2I2, SRRM2, APBB2,
RPLP0, LRIF1, SHROOM2, ELOVL2, SGCG, ESR1, DLG5, PEBP1, SCAI, YES1, HMCN1, ZNF431, PDIA6, NUCB2, CYB561, KNTC1, RPS17, RTN4, KIF21A, UEVLD, RPS21, TANC2, DCDC2, CANX, BAZ1A,
VIRMA, MUSK, CMTM4, DEK, HMGN1, GPATCH8, SLC38A1, SQLE, TMEM64, NME1, NRG3, HSPA5, ROCK2, PTMA, LMAN2, GRHL2, COX6C, ST8SIA6, SFMBT2, DHCR24, TMBIM6, ZBTB4, PDIA4, SEC62, IFT122,
CCNI, CBX5, PHLPP1, ARHGAP11B, PPIG, CLTC, CEMIP2, HELLS, BCLAF1, CRYBG1, ATAD5, SLC6A4, FBXO34, DST, SAPCD2, CCSER2, NRIP1, WAPL, ATAD2, RMND1, SETDB1, BRD4, TMTC3, ADGRV1, ADCY1,
SYNE2, COX8A, CD276, CLINT1, CHD6, TBCA, SLC4A10, FGF12, RSBN1L, CD81, ALMS1, TMCO1, MAPK9, CTSD, RACK1, AKAP9, NEMF, SSR1, PDS5A, ZBTB2, ZNF33A, MAP3K2, ARL15, MBTPS1, UBL3,
ZDHHC20, PARD6B, COMMD10, EPB41L2, KIF15, NPLOC4, DSPP, RNF24, CDK5RAP2, USP37, FASN, TFDP2, HIPK1, TRIO, NF1, ZNF106, TGOLN2, LRBA, CALU, EPHA6, HMGB1, RAD18, INTS2, GALNT6, PPP1R12B,
TPR, ANLN, MYCBP2, SENP7, CADPS2, TACC1, AP3B1, CHD1, TOP2B, PRLR, SLC1A5, BAZ2B, IGFBP5, SFXN2, ELAPOR1, UGGT1, CALR, FAM120A, MIS18BP1, COX4I1, DNAJC1, CENPF, SUCLG2, DEPDC1B, GOLGB1,
LMBR1, LRRFIP2, RPL6, FOXP1, GPR137, NSD2, PHACTR4, CENPP, TENM3, BMP7, G2E3, PRKCH, BMPR1A, BBS9, PRRC2B, NCAPG2, POLA2, AURKB, LONRF2, POLK, LRIG1, USP32, MGP, DIDO1, PROC,
MKI67, ACTN1, ANKRD11, CDK19, PNKD, CENPB, CDV3, PITPNC1, MLLT3, AHNAK, BBX, BRI3BP, CREBBP, SCFD2, RHOA, ELP2, SNRPB, SMARCC1, ITGB1, GFRA1, MRPL13, SHMT1, ATP1B1, GTF3C1, KMT2A,
FAM168A, RPLP1, EEA1, MALRD1, ZNF217, SOD2, DNMT1, EIF4G3, NR2F2, PPIB, TP53, SIK3, CERT1, PTPRF, IDH2, ZBTB44, FAU, NONO, NTN1, STK4, SPECC1, ERBB4, ANKS1B, MICU1, TMEM131,
ZC3H14, SMC4, USP34, RPL7A, RPS2, PIGL, PIEZO1, RPS8, HNRNPC, SYNGR2, FOXA1, IQCB1, PARD3, VPS72, CSDE1, RALGAPA2, GNAS, OST4, ZFP36L2, SMARCD2, TM7SF2, NSD1, LRP10, STK24, EMP2,
RC3H2, MIPOL1, DNAJC5, SP3, SNRPD2, BRCA1, SHANK2, PRIM2, THRB, CAMSAP2, PTGES2, GOLGA4, CLSTN1, RFWD3, KTN1, CYP1B1, SUMF2, PKP4, JMJD1C, IRS1, HECTD1, ZNRF1, KDELR2, SKIC3, SMARCB1,
RAD51B, NIPSNAP1, RRM1, CCT7, TBC1D9, PMEPA1, LDLRAD4, PTGES3, SACK1B, SLC25A24, TMCC1, POLA1, KCNJ3, MED12L, AP2S1, FAM234A, ASH1L, MTDH, SMIM14, ESD, NFIB, MAML3, FNBP1L, SLC24A3, ATXN7L1,
SLC39A6, IMMP2L, BRCA2, MKLN1, DIAPH1, RMI1, JARID2, WASL, WASF2, RALGPS1, SCUBE2, FANCD2, KIAA0319L, JUN, KIF3B, MYBL1, GLG1, BRIP1, CLASP1, SPG11, WIPF2, FANCA, SYAP1, RPL18, NXNL2,
GTF2IRD1, SKA2, SF3B3, AP1M2, AFF4, FKBP15, IBTK, TUG1, PABPC1, GPHN, THRAP3, FANCI, SLC25A1, NUP107, RPL8, SLF2, SUPT16H, SLC44A2, KDELR1, CHD4, TUFM, TXN2, ELF2, TUBA1B

Set: MCF7 MLN8054 10NM 24H
